Organism: Homo sapiens
Source: Enrichr library RNAseq Automatic GEO Signatures Human
Set type: genes differentially expressed between conditions of a GEO RNA-seq study

Up-regulated or higher (250):
ABCC4, ADRA2A, AFAP1L1, AHR, AKAP19, AL513412.1, ALDH1A1, ANO2, AQP1, ARAP3, ARHGAP18, ARHGAP21, ARHGAP31, ARHGAP6, ASF1B, ATP9A, BCL2L2-PABPN1, BCR, BIN1, BLOC1S5-TXNDC5, BTF3L4P2, C12orf57, CAND2, CARMIL1, CBLB,
CCDC3, CCM2L, CCNE2, CCRL2, CD109, CD200R1, CD226, CD274, CDYL2, CETP, CFAP161, CKAP2L, CPNE4, CPNE5, CRIM1, CRYM, CSMD2, CTDSPL, CTTNBP2, CYP11A1, CYYR1, DAMA-236L13.19, DCHS1, DOCK1, DOCK6,
DUSP3, DUSP7, DYNLT5, DYSF, E2F8, EDIL3, EFHC2, ELAPOR2, ELMO1, ENG, ENO2, ENPP4, EPS15, ETS1, EXOC3L1, EXOC3L2, F2R, F2RL3, FAM111B, FAR2, FBLN2, FERMT3, FGD5, FIRRM, FOXO1,
FRAS1, FREM1, GAD1, GBP4, GCSAML, GDF3, GFOD1, GGTA1P, GIMAP2, GIMAP8, GIPC3, GJA4, GLP1R, GNAI1, GNS, GOLGA7B, GP1BA, GP9, GPAT3, GRIK3, GSDMD, GSTA1, GSTA2, GTF2H2B, HLA-A,
IFI44, IFIH1, IFIT1, IFIT3, IFIT5, IFITM3, IFNAR2, IGSF21, INKA1, IRAK2, IRAK3, ISG15, ITGA2B, ITGA9, ITGB3, ITPR1, JAK1, JPH4, KALRN, KAZN, KDR, KIT, KLF9, KLHL13, KLHL5,
KLHL6, LAPTM5, LASP1NB, LCN2, LDLRAD3, LRRC32, LTBP1, LY6G6D, LYVE1, MADD, MAGED2, MAP3K3, MAP3K5, MCC, ME1, MICAL2, MPIG6B, MPL, MRAP2, MTURN, MUC3A, MX1, MYO3B, MYO7A, MYZAP,
NBEA, NEK6, NEURL1B, NID1, NLRC3, NRG1, NTRK3, NXF3, OAS1, OAS2, OAS3, PARD3B, PARP9, PARVA, PCDHGA11, PCSK6, PDE2A, PDE8B, PDGFC, PECAM1, PELI2, PITPNM2, PLCB4, PLCH1, PLEKHA7,
PLXNA4, PRICKLE1, PROS1, PTGS1, PTPRB, RAB30, RAB3C, RAB6B, RASA3, RASAL3, RASGEF1B, RASGRP3, RD3, RECK, RGS18, RGS6, RHOJ, RIGI, RIPOR2, RRM2, RTN1, SAMSN1, SASH1, SCGN, SELP,
SEPTIN11, SERPINB9, SERPINI1, SH2B3, SH3PXD2A, SHE, SHROOM4, SLC18A2, SLC25A24, SLC44A1, SLC9A1, SLC9A9, SLCO2B1, SPTBN1, SQLE, SRGAP2B, SRGAP2C, ST6GAL1, STAT1, STIM1, STUM, STXBP5, TEK, THBD, TIE1,
TIMM8A, TIMP3, TLN1, TLR4, TMC8, TMEM150C, TNXB, TREML1, TSPAN11, TSPAN18, TSPAN9, TVP23C-CDRT4, UBA7, UBASH3B, USP17L9P, USP18, UTRN, VANGL1, VANGL2, VAV1, VAV3, WIPF1, XYLT2, ZEB2, ZNF175

Down-regulated or lower (250):
CDH1, APOC1, UPK2, IRF6, LRFN5, LRP2, ANXA1, NCF4, RBM47, RAB11FIP4, SIGLEC10, ERVW-1, SPI1, CMYA5, TRIB2, ESRRG, PTN, ACTC1, ERRFI1, GRHL2, PCDH18, GPNMB, CEBPA, ACP3, IKZF2,
SPTA1, LUM, PERP, SMIM5, RFESD, EMP1, RAB7B, CREG2, PAQR9, PAPPA2, PHLDB2, CGA, RHOBTB3, THSD7A, SYTL5, CAST, PLD4, TNFSF14, HIF3A, CREB3L3, VGLL3, CCR7, SMN1, SLC4A1, NAV2,
MME, GYPA, RTL9, MGST3, KRT19, GUCY1A1, ANO1, ZNF506, SERTAD4, EPAS1, S100A8, ZFP42, APOE, LCP1, SLC2A1, IRS1, CD74, COL12A1, PI4KAP1, RP11-872D17.8, CTSE, MID1, ATG9B, COBLL1, IMPA2,
HBZ, AHNAK2, PRLR, SPTBN2, ABCA12, EGFR, SNRPD2, ANKLE1, MXRA5, GPC3, C1orf115, RASGRF1, RBP4, HLA-DRA, ATF3, PTAFR, SLC1A3, ATP1B1, PRTG, EVI2B, NFIA, ERMAP, ITGA4, ADAMTS1, SOWAHC,
HBA2, ABCA1, CSF1R, DES, HIC2, PKLR, KIAA0040, FBN2, PLAC8, EPS8L3, NEBL, ADAMTSL4, C1QC, CA1, CTSG, MUC15, LSP1, DSP, FAM178B, LST1, PLD1, CSF3R, JPH2, GPRC5A, SERINC5,
OLA1P1, ITGB6, IGFBP3, DSG2, SLC7A2, HEMGN, JUN, ALCAM, CD36, GYPC, KRT8, RAB11FIP1, S100A9, CYBB, ANXA2, S100A7, ATP2B4, VTCN1, ITGAL, NCF2, CLMP, NPC1L1, WDFY4, ESRP1, IGSF10,
MEST, SLITRK6, TGFBI, TMEM154, FGL2, ZPR1, YAP1, S100A10, LAMA1, ARHGEF34P, FOSB, ACSS1, SLC38A5, P3H2, EXPH5, FOXO6, ERBB3, SDC1, TINAGL1, CAPN6, KRT23, CYP3A5, AMOT, PLAU, AHSP,
SLC19A2, KLF1, ALAD, CRH, GABRP, TFR2, MTUS2, ID4, TNFRSF19, LAIR1, CORO1A, CLDN4, PRTN3, JAML, STS, ZNF750, PNMT, KRT80, VIL1, MAPK13, CSGALNACT1, SUCO, OVOL1, ABCG2, PHOSPHO1,
KCNN4, MYO5B, SLC7A8, SACK1F, HBE1, GJA1, TMEM176B, DSC3, ALDH3B1, SPINT1, GULP1, MARK1, EPB41L4B, TUBB6, TNFRSF21, FHDC1, ARHGAP29, POF1B, UPK1B, ST14, CD48, LBH, KLF4, TPM1, GRB7,
ST6GALNAC1, ESPN, AHNAK, LGALS3, ERVV-2, MPO, THSD4, CGB3, ARHGAP40, SCEL, ARRDC3, CYP19A1, S100P, AOC1, ZFP36L2, SLC25A37, LRATD2, PEG10, ERVV-1, MUC16, FCN1, GYPB, GALNT5, ADD2, GCNT1

Gene set: Accessibility Ilscs Vs Iblasts GSE124730 1
Study: GSE124730
